BRD-K29415052_NVP-BGT226_A549_24_h_0.04_um
Homo sapiens, Harmonizome dataset LINCS L1000 CMAP Signatures of Differentially Expressed Genes for Small Molecules

Set type: small molecule perturbation
Association: gene-small molecule associations by differential expression of gene following small molecule perturbation
Measurement: gene expression by L1000 assay

Increased expression (41):
- 1060P11.3
- AMDHD2 (amidohydrolase domain containing 2)
- AMIGO2 (adhesion molecule with Ig like domain 2)
- CD55 (CD55 molecule (Cromer blood group))
- CELF2 (CUGBP Elav-like family member 2)
- CREBL2 (cAMP responsive element binding protein like 2)
- CRIP1 (cysteine rich protein 1)
- DNAJB2 (DnaJ heat shock protein family (Hsp40) member B2)
- DUSP4 (dual specificity phosphatase 4)
- EFEMP1 (EGF-like fibulin extracellular matrix protein 1)
- ENPP2 (ectonucleotide pyrophosphatase/phosphodiesterase 2)
- EPAS1 (endothelial PAS domain protein 1)
- FOSB (FosB proto-oncogene, AP-1 transcription factor subunit)
- FZD5 (frizzled class receptor 5)
- GADD45B (growth arrest and DNA damage inducible beta)
- HEBP1 (heme binding protein 1)
- IRS2 (insulin receptor substrate 2)
- KCNN4 (potassium calcium-activated channel subfamily N member 4)
- KLF7 (KLF transcription factor 7)
- LAMC2 (laminin subunit gamma 2)
- LDOC1 (LDOC1 regulator of NFKB signaling)
- LETMD1 (LETM1 domain containing 1)
- MAFF (MAF bZIP transcription factor F)
- MGLL (monoglyceride lipase)
- MNT (MAX network transcriptional repressor)
- NPC1 (NPC intracellular cholesterol transporter 1)
- ORAI3 (ORAI calcium release-activated calcium modulator 3)
- RELB (RELB proto-oncogene, NF-kB subunit)
- RETREG2 (reticulophagy regulator family member 2)
- SDC4 (syndecan 4)
- SDCBP (syndecan binding protein)
- SERPINE1 (serpin family E member 1)
- SPOCK1 (SPARC (osteonectin), cwcv and kazal like domains proteoglycan 1)
- SQOR (sulfide quinone oxidoreductase)
- STX1A (syntaxin 1A)
- SULT1C2 (sulfotransferase family 1C member 2)
- SYT17 (synaptotagmin 17)
- TGM2 (transglutaminase 2)
- TSC22D3 (TSC22 domain family member 3)
- VAT1 (vesicle amine transport 1)
- VEGFC (vascular endothelial growth factor C)

Decreased expression (47):
ASF1B, AURKB, BIRC5, CCNA2, CDC25A, CDC6, CDC7, CDK1, CDK2, CDKN3, CEP55, CNN3, DHFR, FANCI, FOXM1, GCLM, GINS2, H2AX, KIF20A, KIF4A, LIG1, LMNB1, LRRC59, MCM10, MCM3,
MCM4, MKI67, MYBL2, NCAPG, OIP5, ORC6, PBK, PHGDH, PLCXD1, PSPH, RFC2, RFC4, RFC5, SHCBP1, SMC4, THBS1, TIMELESS, TK1, TRIP13, TYMS, UBE2C, ZWINT
